# BAIAP2

Organism: Homo sapiens
Source: Harmonizome dataset CM4AI KOLF21J CRISPRi Gene Perturbation Atlas
Set type: gene perturbation
Association: gene-gene perturbation associations by differential expression of gene A following perturbation of gene B
Measurement: gene expression by RNA-seq

BAI1-associated protein 2. The protein encoded by this gene has been identified as a brain-specific angiogenesis inhibitor (BAI1)-binding protein. This adaptor protein links membrane bound G-proteins to cytoplasmic effector proteins. This protein functions as an insulin receptor tyrosine kinase substrate and suggests a role for insulin in the central nervous system. It also associates with a downstream effector of Rho small G proteins, which is associated with the formation of stress fibers and cytokinesis. This protein is involved in lamellipodia and filopodia formation in motile cells and may affect neuronal growth-cone guidance. This protein has also been identified as interacting with the dentatorubral-pallidoluysian atrophy gene, which is associated with an autosomal dominant neurodegenerative disease. Alternative splicing results in multiple transcript variants encoding distinct isoforms.[provided by RefSeq, Jan 2009] (NCBI Entrez Gene Database, 10458)

Increased expression (262):
ELF4, HYAL1, TOMM20L, CLEC19A, OR10A6, OR10A2, CXorf65, PAX7, SLC22A13, OLIG3, LILRB5, TUBB8, NEU4, TMEM151A, SLC35G5, SLC6A18, ABCC9, CEMP1, EQTN, SLC5A2, SIGLECL1, DUXB, GNLY, BTN1A1, PLIN1,
PGAM4, DCAF4L1, KCNMB1, TAL2, MYOM2, MTTP, NMUR2, EVPL, HES2, TP53INP2, TLDC2, PLA2G10, ALDH8A1, BTBD16, DHRS2, GPT, HIGD1C, LGALS2, TAS2R19, TRIM73, REN, TRIM74, BSX, RPL3L, OR1L6,
TMEM71, SOWAHB, NCCRP1, KRT72, FAM216B, SLC37A2, MEIG1, RNF17, LOC114841035, ERVW-1, ALDOB, BGN, ROPN1B, TRPC7, WDR64, ASB9, GPR37L1, KCND3, WDR93, COX8C, LGSN, PNMA8B, NIBAN3, SPATA31H1, ANKRD42-DT,
LINC02560, C17orf114, CD8B2, SEPTIN12, SOFU1, VXN, DNAAF8, GPRASP3, SMIM41, CFAP65, GDF6, SPAG4, ALG10B, VIT, IFIT2, KLHL33, IL15RA, PCDHA2, SLC35D3, LOC390937, DDX43, CPED1, KLHL35, WEE2, SRL,
DAO, C3orf80, RASAL3, DUS2, CREB3L3, OAF, KLRF1, MC1R, TLR8, HAPLN2, NPIPB9, NR1I3, IDO2, ANXA13, SIX3, TRPM2, RUFY4, PIP4K2C, OR14K1, SULT2B1, CYBB, SMYD1, MS4A8, PHOSPHO1, C5AR1,
CROCC2, TRPM5, SSC5D, MMP3, POTEE, IL11, PIK3C2G, EPX, PLGLB2, PCDHGA2, HSD17B1, MBOAT4, CREG2, CALHM3, BTNL9, AQP6, ARR3, CXCR4, LCN2, GOLGA6B, TCP11X2, APOC4, ALDH3B2, NACA2, A3GALT2,
ALDH3B1, MRGPRE, CNTF, OR56A3, RABGGTA, TMEM61, TRAM1L1, RHOJ, LMX1A, OPTC, OTX1, SERPINB8, NEUROD1, SERPINB3, LGALS14, MYH7B, IRX1, EOMES, ANXA2R, WFDC13, KRTAP13-4, CFI, GOLGA8T, SLC36A2, PITX2,
DRC1, OR14A2, TMEM88, ANPEP, ITGAM, ACAN, TGM3, C20orf144, CDRT15L2, BIN2, HOPX, SPEF1, TRAF3IP3, SERPINC1, CRYBA4, TPPP2, NTN5, OTOP3, ABCD1, SOSTDC1, THEM6, CDC7, TCL1A, ATF2, CCDC112,
SIX5, SFRP1, TMEM38B, PCSK1, GABRR1, DPPA3, TCAP, HNRNPH2, SERPINA5, GRK7, SPOP, TEX9, ZBTB17, GHITM, MOV10, GOLPH3, H2AZ2, CCDC85B, TAFA4, ZNF543, CCNG1, SLIT2, RNFT2, HEY1, TARS1,
GTPBP4, CFAP53, ADAMTS18, PSD2, KIAA0513, PTGFRN, CBFA2T2, PSMD1, DMWD, PRKD1, TMEM250, FKBP1B, SACK1G, TRMT10C, CTSA, CAPG, ERI3, RAB29, CNDP2, PRPS2, ALPK1, CALU, ANKRD45, LYPLA1, ANKRA2,
HNRNPH1, DBF4B, TYMS, PTRHD1, SLC19A1, MTERF3, MSRB3, GALNT6, TARDBP, ZFP82, ANKMY2, C1orf94

Decreased expression (111):
- COPS5 (COP9 signalosome subunit 5)
- FAS (Fas cell surface death receptor)
- CTBP2 (C-terminal binding protein 2)
- R3HDML (R3H domain containing like)
- TMBIM1 (transmembrane BAX inhibitor motif containing 1)
- BSPRY (B-box and SPRY domain containing)
- PLEKHA2 (pleckstrin homology domain containing A2)
- RFX8 (regulatory factor X8)
- PTAFR (platelet activating factor receptor)
- OPRD1 (opioid receptor delta 1)
- ZNF181 (zinc finger protein 181)
- MYLK3 (myosin light chain kinase 3)
- LCN10 (lipocalin 10)
- ERAS (ES cell expressed Ras)
- TBX22 (T-box transcription factor 22)
- SPTBN5 (spectrin beta, non-erythrocytic 5)
- SOX7 (SRY-box transcription factor 7)
- TMEM81 (transmembrane protein 81)
- MS4A12 (membrane spanning 4-domains A12)
- DUSP10 (dual specificity phosphatase 10)
- PTH2 (parathyroid hormone 2)
- MEI1 (meiotic double-stranded break formation protein 1)
- RASGRF1 (Ras protein specific guanine nucleotide releasing factor 1)
- SCN2B (sodium voltage-gated channel beta subunit 2)
- MIXL1 (Mix paired-like homeobox)
- TDRD6 (tudor domain containing 6)
- BMP2 (bone morphogenetic protein 2)
- BTK (Bruton tyrosine kinase)
- CCNB3 (cyclin B3)
- DNAH10 (dynein axonemal heavy chain 10)
- CYP2C8 (cytochrome P450 family 2 subfamily C member 8)
- OR2A14 (olfactory receptor family 2 subfamily A member 14)
- SPMIP3 (sperm microtubule inner protein 3)
- TEKT5 (tektin 5)
- CMAS (cytidine monophosphate N-acetylneuraminic acid synthetase)
- LRRIQ3 (leucine rich repeats and IQ motif containing 3)
- PCDHGA9 (protocadherin gamma subfamily A, 9)
- UPK1B (uroplakin 1B)
- SMC5 (structural maintenance of chromosomes 5)
- POLR2J2 (RNA polymerase II subunit J2)
- TMEM255A (transmembrane protein 255A)
- SV2B (synaptic vesicle glycoprotein 2B)
- NOTUM (notum, palmitoleoyl-protein carboxylesterase)
- ADGRB3 (adhesion G protein-coupled receptor B3)
- STK38 (serine/threonine kinase 38)
- SLC1A2 (solute carrier family 1 member 2)
- KCTD16 (potassium channel tetramerization domain containing 16)
- IBA57 (iron-sulfur cluster assembly factor IBA57)
- CBR4 (carbonyl reductase 4)
- SPINK5 (serine peptidase inhibitor Kazal type 5)
- SUSD6 (sushi domain containing 6)
- PPT1 (palmitoyl-protein thioesterase 1)
- CHMP6 (charged multivesicular body protein 6)
- MRPS2 (mitochondrial ribosomal protein S2)
- PGK1 (phosphoglycerate kinase 1)
- CLDN1 (claudin 1)
- RAB14 (RAB14, member RAS oncogene family)
- WDR81 (WD repeat domain 81)
- ARSL (arylsulfatase L)
- SLC16A14 (solute carrier family 16 member 14)
- EIF4ENIF1 (eukaryotic translation initiation factor 4E nuclear import factor 1)
- NEO1 (neogenin 1)
- S100PBP (S100P binding protein)
- TRAPPC1 (trafficking protein particle complex subunit 1)
- VDAC1 (voltage dependent anion channel 1)
- CDKL1 (cyclin dependent kinase like 1)
- RPL28 (ribosomal protein L28)
- FGFR3 (fibroblast growth factor receptor 3)
- AOAH (acyloxyacyl hydrolase)
- AP5M1 (adaptor related protein complex 5 subunit mu 1)
- GPD1L (glycerol-3-phosphate dehydrogenase 1 like)
- MAST4 (microtubule associated serine/threonine kinase family member 4)
- PAK1 (p21 (RAC1) activated kinase 1)
- ANKRD13C (ankyrin repeat domain 13C)
- FBP2 (fructose-bisphosphatase 2)
- LPIN3 (lipin 3)
- RALGAPB (Ral GTPase activating protein non-catalytic subunit beta)
- H4C2 (H4 clustered histone 2)
- AQR (aquarius intron-binding spliceosomal factor)
- SNX9 (sorting nexin 9)
- MRPL16 (mitochondrial ribosomal protein L16)
- ERMAP (erythroblast membrane associated protein (Scianna blood group))
- CPS1 (carbamoyl-phosphate synthase 1)
- TCN2 (transcobalamin 2)
- NRARP (NOTCH regulated ankyrin repeat protein)
- YPEL3 (yippee like 3)
- CATSPER4 (cation channel sperm associated 4)
- OTOGL (otogelin like)
- UPF2 (UPF2 regulator of nonsense mediated mRNA decay)
- ZNF276 (zinc finger protein 276)
- ATP12A (ATPase H+/K+ transporting non-gastric alpha2 subunit)
- CIAO3 (cytosolic iron-sulfur assembly component 3)
- SLC17A9 (solute carrier family 17 member 9)
- IFT20 (intraflagellar transport 20)
- ZNF160 (zinc finger protein 160)
- RND2 (Rho family GTPase 2)
- MOB3B (MOB kinase activator 3B)
- H2BC14 (H2B clustered histone 14)
- HS6ST2 (heparan sulfate 6-O-sulfotransferase 2)
- DNAH11 (dynein axonemal heavy chain 11)
- DCAF5 (DDB1 and CUL4 associated factor 5)
- C12orf56 (chromosome 12 open reading frame 56)
- DMAC1 (distal membrane arm assembly component 1)
- MATN1 (matrilin 1)
- PTPN23 (protein tyrosine phosphatase non-receptor type 23)
- AIF1L (allograft inflammatory factor 1 like)
- FBXW11 (F-box and WD repeat domain containing 11)
- ZFP69B (ZFP69 zinc finger protein B)
- PPP1R15A (protein phosphatase 1 regulatory subunit 15A)
- APLP2 (amyloid beta precursor like protein 2)
- UBE3D (ubiquitin protein ligase E3D)
